IRF2 (DataSet_01_100)
Homo sapiens, KnockTF

Method: differential expression after knockdown or knockout of a transcription factor or cofactor; direction is not given

Most changed genes, in the source's order (500):
CHI3L1, S100A8, CEACAM8, HPGDS, S100A9, CPA3, CAPG, BPI, MNDA, GAPT, ADRA2A, CEACAM6, VIM, AZGP1, TMEM45A, HLA-DRA, GRTP1, CD69, FBN2, CSTA, ANXA6, ANXA3, SLC25A24, RASSF2, CD52,
EPSTI1, ANXA1, FCER1A, MEX3A, IL1R2, HDC, NKG7, ADORA3, MS4A3, PTX3, HBZ, ALOX5AP, TFEC, LGALS1, MYO1F, SLPI, DUSP6, ELANE, EVI2B, CLEC12A, MPO, AZU1, SASH3, SLC10A4, FCN1,
HLA-DQA2, TIMP2, PABPC4L, LGALS3BP, IRGM, TUBB2B, BNIP3, SPAG4, CORO1A, RAB31, WDR38, S100P, MIR155HG, PRG3, BST1, SCARB2, SMAD7, SERPINB10, CD300LF, C3AR1, HLA-DPA1, NLRC3, KBTBD11, LYZ, CDC42EP3,
G0S2, AIF1, DMXL2, MAOA, C5AR1, PRAM1, DDN, RNASE3, PADI4, TYROBP, HLA-DPB1, LPCAT2, HCK, PPP1R3C, TCN1, ANKRD37, CD48, SLC22A15, GPR65, ALCAM, HSD11B2, RTN1, ALDOC, CTTNBP2, LST1,
CPNE2, SHISA2, CEBPA, CISD3, FLT3, LY96, CASP7, IL18R1, KRT13, GALNT3, STX3, BASP1, TMEM163, PARVG, PYCARD, GALNT14, CLU, TSPAN2, DENND1C, RARRES1, ACSBG1, CYTIP, RGL4, CTSS, KIF21B,
EGR2, GSTO2, FAM107B, ATP2A3, HOOK1, PIK3C2B, TGM2, C1orf162, MLLT11, OLIG1, MGAM, ICAM3, SORL1, ST3GAL6, TET1, HLA-DRB1, UBTD2, DOCK10, NCF4, CST7, TBC1D10C, ATP8B4, KCNJ2, RAB32, QPCT,
OPN3, SFTPA2, CDA, CRIM1, RNASET2, PRG2, ANKRD36BP2, EPCAM, IFIH1, VASH1, EPB41L3, IGFBP2, FCER1G, ENPP3, LAT2, DHRS3, CYTL1, PIMREG, FPR1, TXK, AHRR, SLC31A2, TES, H4C6, IGLL1,
TRIM29, GFI1, SH3TC2, PRSS23, HBE1, TLNRD1, CYP1B1, SUCNR1, CSF2RB, DPPA4, NCF2, CTSG, EPPK1, PGF, SIGLEC6, IFI27, SLC2A10, CCNA1, SH3BGRL3, PIR, TMEM218, GPNMB, SLC16A9, EYS, UBASH3A,
AASS, LHFPL2, C2CD4B, DACH1, COTL1, ADA2, EREG, SLA, BCL2A1, BSPRY, KRT1, PCSK9, INTU, ABCB4, MS4A2, CEACAM4, CRIP1, SYP, LAT, MANEAL, SPRR2A, CCL2, TLE1, LILRB3, FNBP1,
CERK, PRTN3, SIGLEC5, LAIR1, B3GALNT1, MTA3, PLEK, GPR34, HOXA9, SCHIP1, PAG1, HBBP1, ORAI1, GSTM3, TNNI3, PSTPIP1, PTPN6, CKAP4, DSG2, TIPE2, CAV2, TASL, IER3, RNF43, IL16,
ALDH1A1, PRR5-ARHGAP8, CCL4, TNS3, UPP1, CFD, GP1BB, ARHGDIB, CNKSR3, ARHGEF40, IFI30, NPDC1, LTF, CRYAB, TIAM1, FBN1, LIN7A, ERP27, TGFBR1, ADRB2, HCG11, MS4A7, VSTM1, GLOD5, AIG1,
PDK1, CSF3R, CYB5A, P2RY14, PLP2, CYBA, ZDBF2, MANBAL, TBC1D4, TRIB2, PCK1, SPRY1, ALAD, DUSP5, A4GALT, GPR183, SAMD9L, GPSM3, NFIL3, NOD2, UBASH3B, TMEM154, GIMAP6, RETN, PLEKHG1,
SELENBP1, PEX26, IGFBP7, TNFSF13, UCA1, CASP1, TLR2, AP1S2, MICALL2, TEAD1, RAB37, PLCG2, SPAG1, AXL, TRAF3IP3, IFIT1, SAT2, PSG7, S100A11, TNFSF12-TNFSF13, STK32B, RGS16, IL13RA1, SMARCB1, CLEC4A,
ITSN1, AGPAT4, TUBB1, SEMA4A, TLR4, MEST, NINJ1, SGPP1, RASGRP2, CALB1, PFKFB4, PLEKHO2, JAG1, VSIG10, TXNRD3, CD74, IL7, CDK8, EGLN3, MAP3K8, CRYBG1, SERPINB2, PRKCD, CD84, AKNA,
CLEC2B, MSRB3, LEPR, SEPTIN12, APOL3, NTNG2, CMTM3, UBE2E2, DOCK8, POFUT4, BTRC, FZD7, ERRFI1, DOCK2, ITGAM, OR1I1, PIWIL4, MARCKS, BIN1, SORT1, UBXN10, RPTOR, TRIM6, LRRK1, ZNF329,
SERPINB1, GPR137B, ACSF3, FMNL1, ZNF704, SLC30A1, SLAMF1, TDRD9, FAM43A, ADAMDEC1, ZC3H12C, TRPC6, IL10RA, SLC22A4, WDR31, RSAD2, NUDT13, CD9, GABBR1, TIGD7, LCP2, PEX11A, TNFRSF1A, H4C2, THRB,
CALHM2, ANKRD46, FUCA1, CR1L, PTPRCAP, RALGPS2, MANF, ATG16L2, HIBADH, RGS19, ABLIM1, HCST, CDKN2AIP, CNRIP1, YBX2, MIR29C, RSBN1, EHD2, ASS1, DPY19L2, MREG, ARHGAP42, ZNF382, BBS2, CEBPD,
TAF1A, RABAC1, HLA-DRB6, RLN2, SGK3, COXFA4L3, PPP1R16A, NIPSNAP3B, PTGER4, CFP, RGS18, PIK3CB, ANPEP, LAPTM4B, REXO2, NETO2, RFTN1, RAB33A, ANKRD34C, TAF4B, ADA, PLXDC2, ZNF681, PTPRE, DOK2,
TNNT2, TAGAP, SLC6A8, DNAJA4, KIF7, TRIM47, SH3TC1, CTSD, EFHC2, SEPTIN5, KHDRBS3, KCNK6, IFI16, INSIG2, KHDC1L, FYB1, MYO1G, TGFBR3, GALNT6, SH2D2A, DTX3L, MYO5A, STARD9, RASGRP4, DDX60L,
AK4, SLC1A4, CD300A, PARP14, TIGD1, FASN, S100A12, CD33, PIK3AP1, DYNC2I1, TSPAN6, MARCKSL1, HOXA10, GAL, SLCO2B1, DLK1, ASB9, RHOBTB1, LRP1, USP43, CLEC5A, ZNF253, PGK1, H19, ZSCAN16
